Esmolol (hydrochloride)_PANC-1
Homo sapiens, Harmonizome dataset Tahoe Therapeutics Tahoe 100M Perturbation Atlas

Esmolol (hydrochloride) perturbation in PANC-1 cell line (Tahoe Therapeutics)

Set type: drug perturbation
Association: gene-drug perturbation associations by differential expression of gene following drug perturbation
Measurement: gene expression by RNA-seq

Increased expression (100):
VCL, PLEKHG2, PABPC1, GAPDH, KCNMA1, AKT2, ACTN4, ZFP36, SMAD3, APLP2, FNDC3B, JMJD1C, EGR1, MYH9, SEPTIN9, SRRM2, WWTR1, SLC4A7, SAMD4B, AP2B1, VMP1, SDK1, UACA, TBC1D8, HSP90B1,
RPL28, GCNT2, MCL1, TRIO, CENPF, KTN1, SPRED2, FHL2, POLR2A, ITGAV, NUP98, ZSWIM6, CD44, ANO6, ITGB1, PRRC2A, PHLDA1, CCDC88A, BRD2, YBX1, DSTN, DSCAM, NCEH1, MED13L, NFAT5,
P4HB, TOP2A, SMC4, HNRNPA2B1, ATXN1, AKAP13, ASPH, ITGA3, CSNK1A1, NCOR2, L1CAM, TM9SF4, HUWE1, PCBP2, MBNL1, DGKD, SEMA4B, REV3L, ITGB5, PITPNC1, TMEM41B, PPP3CA, FOSL1, YWHAQ, PXDN,
EPAS1, SETD5, ADGRG6, EPB41L2, INTS6, LENG8, MCTP1, PDE10A, MYO1E, EIF4G2, MSN, RAD51B, TOP1, MORF4L2, RPS2, PDIA3, LOC112694756, GBE1, CD59, RERE, CCNL1, RPL21, KPNA4, HIVEP2, ITPR2

Decreased expression (100):
- AKAP12 (A-kinase anchoring protein 12)
- VIM (vimentin)
- AHNAK (AHNAK nucleoprotein)
- SERPINE1 (serpin family E member 1)
- TMSB10 (thymosin beta 10)
- PTMA (prothymosin alpha)
- FBL (fibrillarin rRNA 2'-O-methyltransferase)
- HSPA5 (heat shock protein family A (Hsp70) member 5)
- SCD (stearoyl-CoA desaturase)
- RPL35A (ribosomal protein L35a)
- TM4SF1 (transmembrane 4 L six family member 1)
- RPS24 (ribosomal protein S24)
- CTSD (cathepsin D)
- AFAP1 (actin filament associated protein 1)
- SLC35F3 (solute carrier family 35 member F3)
- FTL (ferritin light chain)
- CAVIN1 (caveolae associated protein 1)
- ZMYND8 (zinc finger MYND-type containing 8)
- HNRNPU (heterogeneous nuclear ribonucleoprotein U)
- KPNB1 (karyopherin subunit beta 1)
- RSL1D1 (ribosomal L1 domain containing 1)
- RPL4 (ribosomal protein L4)
- RIGI (RNA sensor RIG-I)
- CALM2 (calmodulin 2)
- FBXO27 (F-box protein 27)
- BIRC3 (baculoviral IAP repeat containing 3)
- TPT1 (tumor protein, translationally-controlled 1)
- THSD4 (thrombospondin type 1 domain containing 4)
- RPLP1 (ribosomal protein lateral stalk subunit P1)
- NPM1 (nucleophosmin 1)
- LMNA (lamin A/C)
- TANC2 (tetratricopeptide repeat, ankyrin repeat and coiled-coil containing 2)
- S100A6 (S100 calcium binding protein A6)
- YWHAZ (tyrosine 3-monooxygenase/tryptophan 5-monooxygenase activation protein zeta)
- FBXO17 (F-box protein 17)
- RPL38 (ribosomal protein L38)
- PARP14 (poly(ADP-ribose) polymerase family member 14)
- TXNRD1 (thioredoxin reductase 1)
- SUPT5H (SPT5 homolog, DSIF elongation factor subunit)
- PARK7 (Parkinsonism associated deglycase)
- CBL (Cbl proto-oncogene)
- PDGFB (platelet derived growth factor subunit B)
- RPLP0 (ribosomal protein lateral stalk subunit P0)
- MARCKS (myristoylated alanine rich protein kinase C substrate)
- CCND1 (cyclin D1)
- RRBP1 (ribosome binding protein 1)
- ZNF780B (zinc finger protein 780B)
- EIF2AK2 (eukaryotic translation initiation factor 2 alpha kinase 2)
- KDM3A (lysine demethylase 3A)
- HMGA2 (high mobility group AT-hook 2)
- AHNAK2 (AHNAK nucleoprotein 2)
- CANX (calnexin)
- PGK1 (phosphoglycerate kinase 1)
- RBM3 (RNA binding motif protein 3)
- CCT4 (chaperonin containing TCP1 subunit 4)
- SLC25A36 (solute carrier family 25 member 36)
- RPL31 (ribosomal protein L31)
- ATG7 (autophagy related 7)
- ATP1B1 (ATPase Na+/K+ transporting subunit beta 1)
- KHSRP (KH-type splicing regulatory protein)
- HNRNPK (heterogeneous nuclear ribonucleoprotein K)
- SF3B2 (splicing factor 3b subunit 2)
- HNRNPD (heterogeneous nuclear ribonucleoprotein D)
- ERO1A (endoplasmic reticulum oxidoreductase 1 alpha)
- CCT8 (chaperonin containing TCP1 subunit 8)
- GNAS (GNAS complex locus)
- NHSL1 (NHS like 1)
- ODF2L (outer dense fiber of sperm tails 2 like)
- NPR2 (natriuretic peptide receptor 2)
- IFIH1 (interferon induced with helicase C domain 1)
- PKM (pyruvate kinase M1/2)
- CEP170 (centrosomal protein 170)
- MATR3 (matrin 3)
- SOD2 (superoxide dismutase 2)
- DIAPH2 (diaphanous related formin 2)
- CDCP1 (CUB domain containing protein 1)
- IRF2BP2 (interferon regulatory factor 2 binding protein 2)
- TMEM123 (transmembrane protein 123)
- IFI6 (interferon alpha inducible protein 6)
- NPEPPS (aminopeptidase puromycin sensitive)
- ANP32A (acidic nuclear phosphoprotein 32 family member A)
- CTBS (chitobiase)
- PPARG (peroxisome proliferator activated receptor gamma)
- ARMC9 (armadillo repeat containing 9)
- REEP3 (receptor accessory protein 3)
- TRIM56 (tripartite motif containing 56)
- ARL4C (ARF like GTPase 4C)
- ITPRIPL2 (ITPRIP like 2)
- STAT1 (signal transducer and activator of transcription 1)
- TMSB4X (thymosin beta 4 X-linked)
- SCAMP1 (secretory carrier membrane protein 1)
- CRYBG1 (crystallin beta-gamma domain containing 1)
- KRT18 (keratin 18)
- PNRC1 (proline rich nuclear receptor coactivator 1)
- COXFA4L3 (cytochrome c oxidase associated subunit FA4L3)
- ICAM1 (intercellular adhesion molecule 1)
- TCF12 (transcription factor 12)
- TARS1 (threonyl-tRNA synthetase 1)
- MXI1 (MAX interactor 1, dimerization protein)
- HDAC2 (histone deacetylase 2)
